# GSE102467 3 V 2 PAZOPANIB HUMAN

Organism: Homo sapiens
Source: Enrichr library RummaGEO DrugPerturbations 2025
Set type: genes differentially expressed after treatment with a drug or compound
Resource: https://rummageo.com/

Up-regulated or higher (997):
DDTL, LEPROT, RAB27B, MICALL1, SLC25A25, ABCA2, CABIN1, SLC9A2, NBPF14, ZNF608, FKBP10, CAPN14, NCR3LG1, PALLD, NFIX, SLC23A1, PAX1, GNS, B4GALNT1, PLA2G15, CALD1, ZNF217, RNF207, TRAK1, TTL,
BAHCC1, CD151, ADCY8, ITFG1, GPC6, ADAM9, PBXIP1, MYH14, GTF2H2C_2, GINM1, COL9A2, ARHGEF2, ADGRL2, TRIB1, CEND1, SEC61A1, NPRL3, PLCXD2, GBA1, EIF2AK4, NOTCH3, EIF4A2, SUSD5, LIF, TMED9,
ECI1, ITGB5, SYT12, LYSMD2, LOXL3, IGF2R, TUFM, XYLT2, GPR155, DISP2, TM7SF2, MEST, SEMA3F, UNC5C, SEMA5A, CYP2U1, MED4, HES7, PSEN1, ZNF322, ZNF43, VASH1, MYC, MGP, ASXL1,
KLHDC10, LRRC37B, IARS1, KANK1, CLIP4, CSAD, LRRC61, CFAP95, PPFIBP1, GSC, FGF21, SERPINF1, KLF6, TP53AIP1, TRIM25, AFF3, NPRL2, KLHL7, REEP2, COL5A2, C1D, RAB17, ITM2B, CTSL, ADGRA3,
ZC3H7A, NUMB, IL13RA1, IFITM2, MACF1, POFUT2, FNDC3B, TM9SF4, RPL15, NF2, NR2C2AP, ADAM22, SLC16A14, CREB3L2, FLAD1, SMPD1, MAPT, HACD2, ZNF850, PCDHB14, TNFSF18, CNNM3, SUMF1, MUC1, OCLN,
PRAME, FHL2, WWP2, ZNF486, GYG2, FUT8, NTN1, SUN2, NUP42, HYAL2, FNDC7, PPIC, PDLIM2, YBX3, CYB561, ZDHHC15, ANO6, PABPC1L, GGH, EPHB2, NUDT10, AS3MT, RSU1, TMEM240, ZNF232,
CTIF, PON2, ZNF570, FTCDNL1, EHD2, LAMC3, SIAE, APBA2, BMP5, ATP11A, GCN1, MRFAP1L1, SH3BP5, FAT4, FAM111A, LMNB2, CAMK1, TNFRSF10B, B3GNT2, CHST15, TMEM132A, NGFR, SLC7A1, NPEPL1, TUBB2B,
ITPKC, TXNDC12, HLA-B, SLC7A5, TMEM39A, PATZ1, PDIA6, RCCD1, ABLIM1, PRUNE2, KAZALD1, ZNF32, OSMR, GRN, FKBP1A, SEMA3D, ZBTB18, BRSK2, QNG1, MGA, SLC27A1, ANK3, RPS4X, TP53I3, PDE6A,
SGSH, HLCS, MPG, EEF1A2, DNAJB6, GLIPR1, TMEM59L, ATP8B3, PIK3R3, KCTD20, PSME1, SLC2A12, SPRY2, S100A10, IRF2BP2, DCLK2, TSPAN4, GAS6, ADAM23, ABHD17C, CEP41, PTPRA, FAM114A1, PNKD, WFDC5,
STK39, SDF4, PRCP, TMEM248, PCSK6, ARHGAP32, LOC102724560, SLC25A15, ZNF320, ABHD14B, PSPH, COLGALT1, UBASH3B, MAP3K2, POGLUT3, CLU, RGS20, RCN1, CALR, SORL1, RPRD2, SCG2, RXRB, PDE4D, IGFBP6,
MAN2A2, SGK1, TAPBP, PDGFA, ERGIC1, NPTN, PEG3, GPC1, POLH, SLCO4A1, PYCR1, ERCC1, SLC35E4, EDA2R, JUN, PIGU, MOGAT1, TM9SF1, PXMP2, EVI5, RPL3, ERLEC1, ZMIZ1, FZD7, BBS2,
PROS1, TRIB2, CPA1, TMEM131, CNTNAP1, GPR107, TRMT2A, ALDH1A3, ZNF827, WNT5B, MARF1, CDON, TOM1L1, PRPSAP1, BBX, SLC4A8, ACCS, CLIP3, SMAD1, PPP1R13B, CRACD, RNF144A, CACHD1, PPP1R26, WASF2,
ETV5, TSPYL2, MATN2, TJP2, IFI30, COL4A5, LRP10, CUBN, DKK3, COCH, CEACAM1, ANK2, GLB1, TXNDC11, LURAP1L, CHMP2A, SCARA3, STAT1, YIPF2, GAA, PRAC1, RBMS1, B4GAT1, CCDC8, RIMS1,
EPB41L3, ERRFI1, RALGDS, PXDC1, ATG9A, SCAMP3, MOK, CTSA, PCNX2, CTSB, BACH2, CDKN2A, RPS18, FAM184A, MLH3, SIRPA, BFSP1, GOLIM4, VOPP1, SLC9A7, AARS1, SV2A, CALU, AKNA, ZFP36L1,
ZNF600, MAP3K12, APLP2, PDLIM5, ABCA3, C5orf63, PLPP5, TMEM63C, SEMA3A, TM4SF18, DSTN, ICAM5, ANOS1, SIL1, PRRG1, TMEM187, SYNGR2, ZNF808, SLC2A11, ASRGL1, ZMYND8, PPARGC1B, C11orf24, ADCY1, COA7,
GALNT2, PRRX1, APP, ADPGK, PEDS1, SLC35F6, CLPX, ANKFN1, EPB41L2, SGCB, SORT1, LTBP3, COMMD1, ZNF239, FDXR, TMOD2, EML3, FAM111B, SEMA3E, TM2D1, PODXL, THNSL2, DENND4A, PDIA5, SEC14L2,
OSBPL6, NAP1L3, SATB2, KLHDC7B, MRPS17, TNFRSF19, MRPS18B, AIFM2, FARP1, BCAS1, PLEKHH2, SLC6A16, SPRY4, BMP6, MTHFD2, MKNK2, ZNF621, TTC17, TMEM98, PTGR3, SLC35B2, CGREF1, ASAH1, MANBA, RASGRP1,
CCL2, TLCD1, NAGLU, NXPH3, SUSD2, KAZN, OAF, CMTM7, COQ9, SUSD6, PCCB, FANCC, SFTPD, PRRT3, SRI, NFASC, C12orf57, ANKH, TSHZ1, OGFOD3, DAPK1, PPP2R3A, PDGFC, PRKCSH, RGL4,
PLP1, THEM4, HNMT, ASPH, GCAT, ZC2HC1C, TBC1D4, SUMF2, TUFT1, MEDAG, HYLS1, TTC13, GLDC, PITRM1, C1R, H1-0, BRF1, OLFM1, CHRD, MAN1B1, CLPTM1L, ATF4, HOGA1, MARK1, TENT4A,
STAT6, LGALS1, NECTIN1, SLC35B1, CD58, THBS3, SOCS2, TGOLN2, SETD7, CCDC149, DHRS7, IGF1R, ERP29, SLC17A5, MAN2A1, PSAT1, HHIP, CBR1, CD99L2, ENO2, KRR1, FOXO1, TMEM62, ALDH5A1, TMEM63B,
ADAM15, TMEM129, PPIB, TDRD7, CHST8, UTRN, SLC35F3, DNASE2, HEG1, TCEAL6, ATP7B, ELOVL2, MEGF8, PLK2, ZNF512, FAM20B, PDE3B, DDR1, SARS1, P3H3, MTMR11, CPT1A, IRF2BPL, OTOGL, RNF150,
NFE2L1, EXT2, MAP3K20, TRIM66, TMEM109, LMCD1, PRNP, MOXD1, APBA1, KDELR3, HERPUD1, DOCK6, SHANK2, KIF1A, GLG1, NEMP2, TP53I13, MLEC, DHRS3, LGMN, ITGA10, PLXNB2, STEAP3, CMTM8, NFIA,
G6PC3, SEC24D, ITPRIPL2, LRRTM3, NAP1L2, RASSF1, SEL1L, B3GALNT2, VEGFA, CBX6, NREP, TMEM150C, NDRG4, SHOX, FIP1L1, SLC25A20, AOPEP, SEMA4C, JAG2, NOB1, ADCY7, LRRFIP1, MTIF2, PARP3, TRAF4,
GOLGA3, TASOR2, TACC1, APMAP, HSPG2, C22orf23, EPDR1, MYO5A, AFDN, B4GALT1, SUN1, ST3GAL3, RPS25, SCRG1, RARG, RPN1, ATP8B2, GMDS, QPCT, ATF6, PMM2, TOMM7, EFNB1, EPRS1, TMEM181,
SLC25A45, ENPP4, OXCT1, CMTM3, MTO1, SOX9, TAF12, SCFD2, LDOC1, MMP14, CCPG1, SYTL2, TMEM38A, ANK1, GABBR2, PYGB, FYB1, PLOD3, TGFBR2, SLFN5, STX10, SLC38A1, DPAGT1, DTD1, IGSF8,
E2F3, STT3A, SH3RF3, PIEZO1, MYOF, P3H1, ROBO1, NDN, PACSIN3, GYG1, BEX5, PNMA8C, PHLPP1, CHID1, FAM234A, ALCAM, DDOST, IDS, NUDT13, CPNE1, FGF1, TMEM216, HSP90B1, LARP4B, COL26A1,
AHR, EPHA2, TLE2, SIM1, ATP6AP1, IFIT5, HS6ST3, WARS1, PLOD1, CLCC1, STAT3, COX20, TMEM54, DNAJC16, PTPRD, TNFRSF1A, SYPL2, CRTAP, TSPO, COL16A1, SLC6A8, HCCS, ATF7, TUSC3, MBTPS1,
MYORG, DUSP12, H6PD, FBXO6, ERLIN1, GNG2, FGFR1, ETV4, MED13L, BIRC3, KIF5A, GPSM2, RTL5, ERN1, PYGL, FAXDC2, NCEH1, MED12L, SPATA18, CLIP1, NUDT11, STC2, ABCB6, ADGRB2, CD99,
PCYOX1L, UXS1, ARSD, MMP10, HYOU1, TARBP1, DAG1, BTNL2, MANEAL, FLNB, CNTNAP2, FNBP1, PGAP4, SEPTIN3, CD81, ATP11C, PNMA8A, TOMM34, TMEM87A, HHAT, CLMN, MYCBP2, ENTPD6, KIF21A, TCF7L2,
COL27A1, XYLT1, RHBDF2, ZNF528, ZC3H12C, SMIM44, FBXL20, SLC39A14, TRIM4, BTBD6, IRX6, CCDC125, HIPK2, GOLT1A, MGAT5, C1orf198, RCBTB2, SLC1A4, PSMG4, NUCB2, SHISA9, ICAM1, LRP6, ATP6V0E2, HAPLN3,
TRIB3, FOSL2, CSGALNACT2, PVR, METAP2, ATRN, PSME2, CHD7, HDLBP, ST6GAL1, VANGL1, CCDC112, B4GALT5, NPPC, ZNF25, HLA-E, UGGT2, SHC1, ANTXR1, ATP9A, DPP7, ZNF22, LDLRAD2, PAPSS1, GABRD,
DAB2, FOXC1, SMIM3, EGR1, SAMD5, TYRP1, B4GALT7, HEXA, EFNA1, MXRA5, SASH1, CYP11A1, STARD13, DCBLD1, PLP2, MT1F, HSPA1A, GSN, MICA, QSOX2, B3GAT3, COL11A1, ZBTB38, SLC6A11, IGFBP2,
IRX5, GANAB, RNF215, PALM2AKAP2, IFNGR1, MAP1B, CHD3, NAGA, TRO, SLC9B2, MFGE8, SERPINH1, SPATS2L, SHTN1, EDEM1, C1orf115, POLR1E, ADAMTS3, SH3KBP1, MYDGF, LYST, SLC45A1, ENDOD1, PCGF5, QSOX1,
ADCY9, COLGALT2, PDGFRA, CES2, NUP210, RAPGEF2, ZNF253, NACC2, TBPL1, FKRP, GOLM1, RTL9, REXO2, LAPTM4A, ALDH8A1, NOMO1, FOXA1, NEO1, EMC1, SLC10A3, RECK, JOSD1, UGGT1, CD47, KAT2A,
GRB10, TMED4, BLTP3A, PIGT, ZNF610, RRAGA, NCOA3, SH3PXD2B, LAMC1, MAGI2, COQ8B, ITGA6, SBSPON, SCN4B, RUSC2, P3H4, KLRC4-KLRK1, LNX1, HYCC1, ATRAID, COBL, PDIA4, ARMCX2, TTYH2, PLEKHG1,
DNAJC6, MTRFR, PECR, EML4, TRAM2, GALNT17, NOMO2, EHBP1L1, GIT1, TMEM43, SRGAP2, VPS28, SSH3, TRIM58, EPHA10, STXBP3, FOXP1, SLC47A1, LCMT2, MAP2K3, HOXC8, IFI6, NLGN4X, NEURL1B, XKR8,
ANKS1B, SURF1, SIM2, ADAM17, ITPR1, ERMP1, DDIT3, TXNDC5, PLCB4, TTC3, PLA2G6, GPR27, STK4, PTCH1, CYTH3, TLCD2, DBNDD2, CP, CCN2, VKORC1, PPT1, PDGFRL, RWDD2B, MTSS1, MTCL1,
CDC25B, FOXN3, SLC37A3, SUPV3L1, MAGED2, NNT, WWTR1, SLC38A10, SCARB2, PTPRS, HMGCLL1, DQX1, RAB4B, TXNDC15, AMMECR1L, PPID, PRPF38B, TAC4, NME3, CBFA2T3, NRG1, AKR1C1, SERAC1, RNF31, TIPARP,
TENM3, SSR2, PGAP6, GSTK1, NIPSNAP1, SLC52A2, TNRC6C, MOGS, PTPRQ, GLT8D1, ZNF415, NCMAP, RAP2B, ADTRP, MFAP3L, DSG2, MAMSTR, ARNT2, IER2, POFUT1, EDN1, TOR1B, CYBRD1, FAM181B, SNPH,
LAMP1, FKBP9, P4HB, CELSR1, RDH10, PTPN14, BMERB1, ATRNL1, NDFIP1, SIPA1L1, IQGAP1, MIA, NDST2, PLBD2, LONRF2, ADD2, TRIM46, C1S, NCSTN, SLC39A7, PCBP4, GPR173

Down-regulated or lower (1093):
GMPR2, TMEM256, GOT2, PEDS1, SV2C, PRRC2C, ELF4, METAP1, XRCC1, HOXB5, PSMB1, IFT22, CETN2, DNA2, PDHB, PCDHA12, SSH1, NBEA, RFLNB, BLMH, MYCBP, IL17RD, MASTL, PPME1, IGDCC4,
GARRE1, ANXA1, PSMB2, PDGFB, CHD6, ZIC2, PRXL2A, PIP4K2A, SYDE2, HOXC13, GSR, MYO3B, ARID5B, SLC30A2, GRB2, SWAP70, PLCH1, RHOBTB1, CLEC11A, POLL, PGAM2, SNX10, DUSP2, MALL, HIVEP2,
WNT11, PIK3CB, FEN1, STRA6, SMAD3, EML1, FUBP1, TRIM55, LMNB1, RIC8B, SPAG6, SCUBE1, CCDC33, XRCC3, LIPG, RABL6, AJUBA, NUDT5, NXN, ANGPTL2, MYO7B, MLF1, TBXA2R, TMEM178A, MYH10,
PER3, TLE1, SHROOM3, TIMP2, CREB3L1, SKAP1, KIDINS220, ADGRG6, HNRNPH3, DUSP3, SETDB2, HMGA1, PTGR1, CALCOCO2, MICAL2, GAD1, DYM, DMD, HOATZ, CBR3, RFPL4A, LIMA1, CMC4, ADRA1B, SIK3,
RBPMS, CDC42EP5, STRIP2, SNCA, FANCI, ACSS2, MMADHC, HABP4, C1QTNF9B, PARD3, HMGN3, PDZD2, NRIP1, C2CD3, KANK2, POU2F1, BEND6, PGM2L1, SRR, LGALS8, CLPB, PKDCC, WNT6, DBI, LRIG3,
DOK4, MFF, ANKRD13A, NFE2L3, VCP, NR2F2, AHCYL1, TKT, BCL2L1, AQR, CTR9, RAB3B, RIN1, HDGF, SOX8, CADPS2, FGFR3, LSAMP, TTLL6, HSBP1, FHIP1A, PTGFRN, BAMBI, SUPT7L, F2R,
LDHB, PDE11A, EVA1A, IFNLR1, TNRC6A, NYNRIN, SIRT2, SLC16A3, SLC25A5, CAVIN2, KMT5C, LRRFIP2, NT5E, CECR2, CTDSPL, ZNF385A, PRADC1, ARMCX3, GMNC, STING1, VAMP8, CA14, NPHP1, TAFA5, IFI27L2,
HDAC9, SH3PXD2A, NRP1, VPS35, STRADB, ARHGAP19, GJD3, CCR1, EGFL6, H1-10, ATP8A1, SMARCA5, FAM107B, PACSIN2, NKAIN4, MARVELD3, MYL12A, TRMT61B, OSBPL10, GAB2, LCA5, PITX1, NANOS3, TNFAIP1, AHCYL2,
CACNG4, DNAJC1, NME7, SLC16A2, FNBP1L, RBM47, WIPI2, ATP6V1G1, HMOX1, TMEM237, GMPS, ANXA11, PYGM, WIF1, ZFYVE26, NUAK2, EIF3F, NEDD4, CITED2, GCHFR, PRTFDC1, MAP9, ART5, TRIM71, KBTBD8,
ATP6V1E1, GAS7, CAND2, TRNP1, RIN2, CSPG4, RBPJ, ITM2C, SMC1A, PLXNA2, PLAGL1, TINAGL1, PDE4DIP, LIMK1, PPP2R1B, NR2F1, HBA1, PABPC1, KRT18, TNKS2, TDO2, LRRK1, TXNDC16, PSG7, GPRC5A,
CAMK2D, RPS6KA1, ADGRE5, ACO1, ZNF532, SH3RF2, XKR7, DNAAF3, GMNN, UBE2V1, PFKFB2, DNMBP, TRAFD1, RAB23, CARHSP1, LGALS3, LTN1, DHTKD1, LMX1B, SSBP3, RHOB, TFDP2, DIXDC1, SERTAD2, TTC12,
CCT8, ENSA, PRDM4, PAPPA, PI4KA, OSBPL9, PPL, ANXA5, GUCY1A2, DLX3, RIMS2, CTNNBIP1, ZHX3, ACOT13, OLFML2A, KIF5C, DDX47, CTTNBP2NL, JUP, HNRNPM, ARID3A, TTLL4, FBN1, AAGAB, SCNN1A,
COPZ1, TCAF1, DDX46, NUAK1, LOXL2, PHYHD1, RPS6KA2, MIOS, ZFP36L2, PSMD11, RAI14, CD68, NIPBL, RASGEF1A, DRC4, HBEGF, EVC2, PIKFYVE, WNT2B, WBP2, CD109, ZCCHC3, UNC119B, RBBP4, CABLES1,
NTN4, SPNS2, HOXB6, IFITM3, CKMT1A, CHD4, SYNPO, SP8, KDM3B, SOCS3, SOD1, BMF, AVPR1A, STK39, PARP1, NTMT2, SEL1L3, ABHD3, BIN3, MDH1, ANGPT1, BIRC7, MYCL, RNMT, PTPN21,
FAM171A1, TANK, ERBB3, LRRC8C, KLHL5, DUSP16, CERK, SYBU, FDFT1, CFAP36, PRIM2, PDGFD, SHISA3, HOXD4, KLHDC3, TAX1BP1, MAFK, ESPL1, FDPS, MXRA7, WLS, CGNL1, BZW2, PPFIBP2, HELZ,
EDEM2, GDAP1, HACD1, ITSN1, STX3, KRT8, FOXL1, HOXD9, TMEM97, PRKCD, UNC13D, PTPN1, LPAR2, CCDC28B, NDUFB4, MAP3K4, KIF14, LRCH4, GABRA5, ZDHHC2, DHRS4, BHLHE41, EPS15, ASF1B, EIF2S3,
PSG4, CRIM1, TGM2, LZTS3, MCPH1, GREB1L, SYT7, PITRM1, CPHXL, COA1, COL9A1, CXXC5, ABTB3, TMEM205, BCAN, ORAI2, SLF2, ANXA6, KIAA1671, GYPC, GFY, SNAI1, MOSPD1, RANGAP1, HOXB4,
METRN, PCNX1, CDV3, PCDHAC2, CA12, TFPI, VAPB, VSTM1, LACTB, IGF2BP1, KLHDC7A, PHLDA3, HOXA1, MSH6, EGFR, ECHDC3, DCAF12, BAHD1, RAB11FIP1, MOGAT3, THAP7, SH3BP4, TP53BP1, CDCA7L, DPYS,
CENPF, NPC2, DAPK2, ANKMY2, ETS1, RNASEH2A, PCOLCE, ANGPT2, FAM169A, MAP2K5, FNDC5, TUT4, CARD10, WDFY2, C1QTNF5, SLC38A1, TPGS2, MSRB3, MFHAS1, QPRT, FERMT2, RSPO3, TLN2, KIF21B, FSTL1,
ARID3B, COL18A1, CHLSN, SLC26A6, RTTN, SLC25A13, CTSF, PRKCA, SOST, FOXRED1, RBM20, ARMC9, AKAP12, FGFR2, BPNT1, ARL17B, KIAA0232, UTP25, ITPR3, ARHGAP4, SLC8A1, NT5C2, DNMT3B, PGRMC1, GNG11,
ATP10A, MUSK, MLLT11, GIPC1, PTPN6, INSIG1, INAFM2, TPM4, SH2D3C, BAD, AGL, MSX1, RFTN1, RBM4, VCAN, FTO, FRAT1, ZNF521, TBX1, RGS9BP, RMDN3, PKP4, SARM1, CHST11, CPE,
EIF4EBP2, MEOX1, CFAP44, PIGA, GLIS3, LRATD2, CCDC9B, LINGO1, APOC1, ADD3, ADAMTS1, RGS3, AMOTL1, MED28, PUDP, TRPV2, ADAMTS6, NDST1, RIN3, SFXN3, SPAG17, FRMD4A, PPM1H, MPP2, FRAT2,
PSMD1, BMP4, ZNF469, PXDN, IQGAP2, SIPA1, MBOAT2, MARCHF8, SUDS3, KCNJ2, FHOD1, BEX2, CFDP1, DLX4, SEMA3C, HSPB7, DLGAP2, MYBL2, HOXA4, DHRS4L2, NID1, ARF3, CNN2, RBP7, TRIT1,
RFX3, BMP7, AGBL2, SKIC8, ARL4C, IER5, PLAU, DMKN, CREG1, SPARC, AIF1, DEGS1, PLXND1, NGF, S100Z, STX18, GALK2, MITF, IFT54, MTSS2, MEIOB, PLTP, FBXO8, VMA12, SYT14,
EGFL7, VPS41, EXOC4, CGN, S100A6, PLIN2, HEBP1, MCM6, LRRC4B, ENC1, GLUL, EPB41, PSG9, GSTM2, DAB2IP, BEX3, SMURF2, OSBP, XRCC6, TRAK2, LYPD6, NPEPPS, NAT14, UPK3B, ARRDC4,
SHROOM4, ALS2, GSX2, TOMM40L, ATOH8, MAP3K9, DPCD, SPRY1, LTBP1, EFHD1, FTH1, DDHD1, ATP6V1D, MAPRE2, PCDH18, TCEAL7, COL3A1, L3MBTL3, MAPK14, CPPED1, DYNC2I2, TIGD2, PRELID2, SLC7A2, RAMACL,
PSG5, TXNRD1, CDC23, PSMA1, CEP78, ILK, ATP1A4, PLS3, AGTPBP1, SPATA17, CLSTN1, CIART, SAT2, PTK2, GLCCI1, FAM234B, HOXC12, ALDH7A1, PHF20, CSF1, TPD52L1, S100A4, GOLGA4, CDK2, PLPPR5,
DNAH10, LRRN3, SLITRK5, FZD5, DLGAP1, LAMA4, NSG1, OPTN, WNT5A, SYNM, PDSS1, NEBL, UBE4B, RMI2, RGS5, LYPD6B, HOXA11, HERC1, KRT80, NQO2, TUBB4B, PLEKHA2, SPTBN2, FOXJ1, HHLA1,
MYPN, EXTL1, MSX2, LHX6, HDAC3, UACA, CCND2, LOXL1, GRHL3, LBX1, MAPKAPK3, SHC2, CHTOP, RTN4RL1, SERPING1, TIFAB, PCLO, MEX3A, CCRL2, CLDN11, CHST14, RHOBTB3, TOPBP1, HDAC1, POU2AF1,
C12orf75, CAB39L, GLT8D2, CHD8, NAV1, NDUFA2, NEURL1, FAM110B, ADCYAP1, HOXA10, PHLDB1, TLE4, POPDC1, GDF11, VCL, NLRP2B, AMOTL2, ZNF704, ABHD17B, KIRREL1, BRCA1, ATP13A2, DEPDC1B, GLS2, ELOVL3,
MAP4K3, AKR1E2, LYN, SOCS1, BMP8B, FZD2, F2RL2, HSPB2, TMEM135, PLAC8, ZCCHC14, ADARB1, CHKA, PSMD6, AP2B1, LLGL2, HCK, ILRUN, TMEM132B, SLC48A1, BLVRA, ZNF672, CD82, RASL10B, DYRK3,
MYL6B, RPS26, SPINDOC, ZNF860, RND2, ARHGAP29, CHAF1B, ZHX1, PPP1R3B, CRACR2B, NMT1, DYRK4, FHIT, ZBTB46, SEPTIN11, MTCH1, CA2, SRSF8, LMBR1, BORCS6, SAP30L, FAM219A, MCM4, AKAP13, ARHGEF3,
EFHD2, VAT1, ELAPOR2, AHDC1, AGBL5, DNAL1, SLC45A3, RAB26, SMAD6, TSC22D2, ATP6V0D1, MMP23B, GPR162, UHRF1, NEFH, ABCA1, DHX36, KLHDC8A, CHCHD2, ARHGAP9, TRAF3, EBNA1BP2, WDFY3, UBXN10, ITPKB,
LUZP1, IFITM1, DLX1, EPS8L2, TXNRD2, ABHD4, ID2, GPC4, BAK1, TAGLN, PAQR8, ATF3, C1QTNF1, SKIDA1, CLTC, ATP5MG, HSF2, PLEKHM3, HOXA7, RBFOX2, TCN2, GPC3, PSTPIP2, DENND5B, STMN3,
PEX5, POC1B, SPSB1, ID1, ZNF106, WWC1, TRERF1, DYNC2H1, ADM, CCDC71L, DENND2B, BCAR1, ARL3, CABCOCO1, ZNF367, EFR3A, MCM7, GSG1, SIK2, ADGRG1, DGKD, TMPRSS15, IFT81, RMND5A, RGS14,
CASP8, MCM3, LIMD2, TGFBR3, CLASP2, RNASET2, CDC42EP1, RPS6KA4, ICA1, SDC4, ABCA5, SERPINB9, NHSL3, PWWP2A, MDK, TUBB6, KCNH8, FRMD4B, GSTO2, MCCC2, OAZ1, ATP6V1A, UGCG, ACVR2B, IP6K3,
SRSF2, USP42, HMGCS1, PEG10, SGCA, SDCBP, ASB2, APAF1, SOAT2, TP53BP2, HSD17B4, GNB2, FOXO3, ATP5F1A, ST3GAL5, SMIM10, OLFML1, DDR2, TAGLN2, MMAB, PSMD3, MSI1, IFT74, MCAM, CCDC74B,
ADGRA2, CSRP1, APOBEC3B, PTPMT1, KCNQ2, ECM1, CCDC69, CLCNKA, PDGFRB, MMP24, ARHGEF40, MEF2C, INKA2, DZIP1, AP1M2, KCNAB1, SNX8, ERI1, MSMO1, UPP1, SH3D19, ATCAY, PRDX5, H3-3B, EPCAM,
TNNT1, PERP, SLC25A1, PAQR7, MACO1, COXFA4, DUSP5, LTA4H, SVIL, C5, L1CAM, SAMD11, FAM53C, NASP, PRPF38B, PHC1, OAZ2, FGFBP3, LIMK2, SULF2, SFPQ, KLF7, PRICKLE2, DLX2, ADORA1,
SP6, TENM4, CCM2L, TNFAIP2, IGFBP7, PRKAR2B, NTF4, PSG3, ZNF770, ANKRD45, SENP2, GABRP, ZNF185, IDH1, TP53I11, LTBP3, HACE1, CDC25A, HIP1, WDR26, TSEN34, MYLK3, BEX4, MCM5, CDC42EP4,
CLIP2, SHF, BAIAP2L1, GNL1, TNNT2, NR6A1, TPM1, ATP6V1C1, RAB31, PRPF38A, HOXA5, HS1BP3, MACROH2A1, GUCY1B1, TBC1D3G, DSE, CRIP2, ALX4, SLC46A1, PURA, RBM24, TOR4A, TEAD3, IQCE, FGD6,
CRY1, IST1, PATL1, PIWIL1, NVL, ATPAF2, KIF18A, JPH3, TNF, STAM, TFAP2A, UNC13A, GGA2, GALT, WDR54, PBX2, MAP2K6, AMIGO2, PFDN1, BDNF, DGAT2, PSMB9, ZNF114, TWIST2, PSG11,
ALDH2, ARK2N, PDK2, MSRB2, DHFR, PDK3, KIFC3, ARHGAP18, CRYAB, SBF2, GNG4, P3H2, TMSB4X, NUP37, COTL1, IGFBP3, LARS2, GABARAPL1, WASHC2C, TTC7A, TMEM9, PPIL1, CEMIP2, MTUS1, UNC13B,
BCL2, FIGNL2, NCKAP5L, DSPP, HLA-A, CPNE5, SCRN1, GSTM4, EHD4, NTNG2, EXT1, SERTAD4, NFKBIE, PHLDB3, CCR5, SAP18, HEXB, AHNAK2

Study: GSE102467
